# CPC016 ASC 24H-malonoben-10.0

Organism: Homo sapiens
Source: Enrichr library LINCS L1000 Chem Pert
Set type: genes differentially expressed after treatment with a drug or compound
Resource: https://clue.io/

Up-regulated or higher (64):
ACTG1, ALMS1, AMZ2, ANP32A, AOX1, ARID4B, ARID5A, ASRGL1, C5, CALM1, CCL25, CCNE2, CDH3, CDHR1, CDK4, CEBPZ, CLIP1, COL1A1, COPS7A, CPA4, CSN2, DARS1, DCAF10, DDX28, DHRS12,
DTX3, DUT, E2F2, EBNA1BP2, EDA, EHBP1, ERLIN1, ESR1, FAM13B, G6PC2, GUCY1B1, GUF1, HNF4A, HNRNPH2, HSD17B11, KCNK15, KRT5, LPAR2, LSM14A, NPC1, NRL, NTRK2, NUDT7, NUP214, PCM1,
PLEKHH3, PMVK, PTK2B, PTPRF, RAP2A, SMC1A, STIMATE, STK10, SYNGR3, TLR5, TMEM50A, TRAPPC3, UBQLN2, VAPB

Down-regulated or lower (86):
- ABI2 (abl interactor 2)
- ACAA2 (acetyl-CoA acyltransferase 2)
- ADAM3A (ADAM metallopeptidase domain 3A (pseudogene))
- AGFG2 (ArfGAP with FG repeats 2)
- AHCYL2 (adenosylhomocysteinase like 2)
- ALDH4A1 (aldehyde dehydrogenase 4 family member A1)
- ALG12 (ALG12 alpha-1,6-mannosyltransferase)
- ANAPC5 (anaphase promoting complex subunit 5)
- AP3S2 (adaptor related protein complex 3 subunit sigma 2)
- APOA1 (apolipoprotein A1)
- ARFGAP1 (ARF GTPase activating protein 1)
- ARHGAP33 (Rho GTPase activating protein 33)
- ASAP2 (ArfGAP with SH3 domain, ankyrin repeat and PH domain 2)
- ATF4 (activating transcription factor 4)
- ATP6V1E1 (ATPase H+ transporting V1 subunit E1)
- ATP8B2 (ATPase phospholipid transporting 8B2)
- ATP9A (ATPase phospholipid transporting 9A)
- ATXN2L (ataxin 2 like)
- BCLAF1 (BCL2 associated transcription factor 1)
- C6orf62 (chromosome 6 open reading frame 62)
- CACNB1 (calcium voltage-gated channel auxiliary subunit beta 1)
- CAPN10 (calpain 10)
- CASQ2 (calsequestrin 2)
- CCKBR (cholecystokinin B receptor)
- CCL5 (C-C motif chemokine ligand 5)
- CD27 (CD27 molecule)
- CDC14A (cell division cycle 14A)
- CDC14B (cell division cycle 14B)
- CDC20 (cell division cycle 20)
- CDKN2D (cyclin dependent kinase inhibitor 2D)
- CENPE (centromere protein E)
- CHRNA4 (cholinergic receptor nicotinic alpha 4 subunit)
- CLSTN1 (calsyntenin 1)
- COL4A3 (collagen type IV alpha 3 chain)
- COMMD8 (COMM domain containing 8)
- COPZ1 (coat protein complex I subunit zeta 1)
- COPZ2 (coat protein complex I subunit zeta 2)
- COX5A (cytochrome c oxidase subunit 5A)
- COX7A2 (cytochrome c oxidase subunit 7A2)
- CREBBP (CREB binding lysine acetyltransferase)
- CTNNA1 (catenin alpha 1)
- CTSD (cathepsin D)
- CYP1A1 (cytochrome P450 family 1 subfamily A member 1)
- CYP2A7P1 (cytochrome P450 family 2 subfamily A member 7 pseudogene 1)
- DCAF7 (DDB1 and CUL4 associated factor 7)
- DNAJC6 (DnaJ heat shock protein family (Hsp40) member C6)
- DOCK9 (dedicator of cytokinesis 9)
- EMC8 (ER membrane protein complex subunit 8)
- EXT2 (exostosin glycosyltransferase 2)
- FLAD1 (flavin adenine dinucleotide synthetase 1)
- FYN (FYN proto-oncogene, Src family tyrosine kinase)
- G3BP2 (G3BP stress granule assembly factor 2)
- GFAP (glial fibrillary acidic protein)
- GHR (growth hormone receptor)
- HAUS7 (HAUS augmin like complex subunit 7)
- HBB (hemoglobin subunit beta)
- HFE (homeostatic iron regulator)
- HOXD10 (homeobox D10)
- IGFBP1 (insulin like growth factor binding protein 1)
- ITGB3 (integrin subunit beta 3)
- KBTBD11 (kelch repeat and BTB domain containing 11)
- KIAA0509
- KIF17 (kinesin family member 17)
- KIRREL1 (kirre like nephrin family adhesion molecule 1)
- KRT19P2 (keratin 19 pseudogene 2)
- LINC00574 (long independently transcribed non-coding RNA 574)
- LPGAT1 (lysophosphatidylglycerol acyltransferase 1)
- MELK (maternal embryonic leucine zipper kinase)
- NALF2 (NALCN channel auxiliary factor 2)
- NR2F6 (nuclear receptor subfamily 2 group F member 6)
- NRP2 (neuropilin 2)
- NTRK2 (neurotrophic receptor tyrosine kinase 2)
- NUP133 (nucleoporin 133)
- PAGR1 (PAXIP1 associated glutamate rich protein 1)
- PCDH1 (protocadherin 1)
- PMPCA (peptidase, mitochondrial processing subunit alpha)
- PNLIPRP2 (pancreatic lipase related protein 2 (gene/pseudogene))
- POP4 (POP4 ribonuclease P/MRP subunit)
- PTGDR (prostaglandin D2 receptor)
- RAB27A (RAB27A, member RAS oncogene family)
- RARB (retinoic acid receptor beta)
- RETREG2 (reticulophagy regulator family member 2)
- RFX5 (regulatory factor X5)
- SHC1 (SHC adaptor protein 1)
- SMARCD2 (SWI/SNF related BAF chromatin remodeling complex subunit D2)
- ST3GAL6 (ST3 beta-galactoside alpha-2,3-sialyltransferase 6)
